Set: Nutrient Sensing Birth Glucose-Stimulated GSE147321 1
Species: Homo sapiens
Database: Enrichr library RNAseq Automatic GEO Signatures Human
Study: GSE147321
Set type: genes differentially expressed between conditions of a GEO RNA-seq study

Up-regulated or higher (250):
LMCD1, VWDE, QPCT, SOX6, SCHIP1, RAVER2, CYP4V2, IGFBP7, PBLD, PGAP3, TFF3, COXFA4L3, CERCAM, CH17-472G23.2, ABHD14A, PRKAR2B, MELTF, PGM5P4, RP11-495P10.10, SHISA4, SLC22A16, STAT4, RASGRF2, MDGA1, DAP,
KIFC3, GFUS, ERICH3, SMAD7, OLFM1, KLHL35, HOPX, ALDH1A2, C17orf58, SYBU, RP11-385J1.3, TSPAN33, BCL7C, DDAH1, BX842568.2, TMEM130, PTGER3, HES6, PLK2, ACOT2, TJP2, RPS4Y1, KRT222, JMJD8, STK32B,
TCF4, UGT8, ZBED1, PLD3, ABLIM2, SMIM24, RIPPLY3, ABHD12, MRAP2, GTF2IRD2, HMGN2, SLC8A3, FURIN, CNTN3, ZFP36L2, IL13RA2, ADAMTSL2, ENPP1, ZBED3, NFIA, ITPRIPL2, AGA, MTURN, CTXN2, MARVELD1,
BTBD6, ELAVL4, SDC2, GLT8D2, PTH2R, SNTG1, IAPP, VOPP1, MCUB, RTN1, MMRN1, SYNC, EXPH5, FOXP2, LTBP3, GTF2IRD2B, FAM110C, DYNC1I1, TMSB4X, MXD4, C5, VEGFB, ABCG1, NHLH2, MID2,
FBXO2, CDK2AP1, G0S2, PRG4, PCLO, AMFR, TIMP1, TCN2, HTRA1, CD36, LRRC53, EPDR1, GPR27, GC, VIPR1, ADGRB3, APOH, PDE1A, ARSL, NT5DC2, SERPINE2, PCSK1N, SMARCD3, RHOBTB3, WNT4,
ANO3, GNPTG, PARP8, GRAMD1A, SLC22A17, DOCK8-AS1, DNAJA4, GLIPR2, DENND2A, IL17RA, BCL7B, MATN2, NECAB2, SLC22A15, SMLR1, MCTP2, ADCYAP1, AC245100.1, GAS2, HIVEP3, MAP3K15, ARHGEF37, BMI1, FXYD2, POGLUT3,
CCDC198, CRKL, RNASET2, RP11-407N17.3, OSBPL6, ID4, CLDN9, MRLN, SLC18A3, KCNA5, NCOA1, NAGLU, AC241585.1, SIX2, EFCAB14, DENND1B, TMEM106C, NAGS, ACSM1, CMTM8, GIPR, PRICKLE1, SLC44A5, NPNT, HMGCLL1,
INAFM1, NEO1, PSEN2, CDC42BPA, CPQ, CA10, SPINK1, BCO1, CAPN2, CDKN2C, B3GNT9, NIPAL2, NENF, BMPR2, RIPOR3, SYT17, NRCAM, PCOLCE2, USP13, TMEM54, PTMS, TSPAN3, GPR37, CRIP2, RP11-680G24.4,
WWC1, CLU, SULF1, OTOGL, ABCC6P2, PCDHB14, NPDC1, OGFOD3, CAMK2N1, ARRDC4, SLC16A9, KLHDC8A, GUCY1A1, LDB1, OSBPL10, SESN1, CREG1, KIF13A, MTHFD2L, CALY, ALDH5A1, ELAPOR1, OLFML2B, SLC40A1, NRXN1,
SFTPD, DOCK8, ACSM3, PROS1, OCA2, MDFIC, LRIG1, LDLRAD3, UGT2B7, PAM, ARF5, SLC35F4, LIX1L, RCAN2, ANKH, NDN, TEX261, DGAT2, ZNF641, FAAH, SH3BGRL, SLC4A10, TLE1, SYNGR4, PCDHB15

Down-regulated or lower (250):
CALCA, MTRNR2L8, CH507-236L23.2, GBA3, LRAT, DIO1, SLC22A8, AGPAT4, MYH10, TNFSF10, RGS16, GNPDA1, SPMIP6, PPARA, DAB1, PRAG1, ARMC3, SLC14A1, EFHC2, WIPI1, ESYT1, RGS9, PNP, GCA, LOXL4,
SPAG4, TTC29, EPS8L3, ADGRG7, CTPS1, DUSP18, AREG, HMGCR, HMGB3, SPAG6, IPO7, BPHL, MLN, KCTD16, CD24, CD68, PTPRH, AC009286.1, SQLE, MAPK6, RSPH4A, HDX, PCDH11X, THSD4, PLCE1,
TAGLN2, DRC12, WLS, RPS6KB1, PIRT, DGKG, FKBP10, MORN5, IGLV7-43, CLIC5, CCR8, DAW1, NUFIP2, CSRP2, NR0B2, CD74, PPARG, CDH3, CYP1A1, TCIM, CIMAP3, ADAMTSL1, PSAT1, MRPS25, C8G,
PLPPR4, SLC16A1, CCDC47, NPY, CHRNA2, FGF19, JPT1, INHBA, TAF9, ROPN1L, STK16, IL17RB, TIPARP, SHMT2, COLQ, CFAP45, DTHD1, SMIM5, SLC25A5, INHBB, YARS1, RPL22L1, MPI, TEKT1, SPATA17,
AF165138.7, APOC3, LIN28B, RAB33A, SLC26A3, NAV2, RPL17, FDFT1, SLC39A7, NEK11, MANBA, DAAM1, DYNLT5, MFNG, ERBB3, C19orf38, JARID2, MLF1, DRC1, CH507-338C24.2, WDR38, ADARB2, CFAP126, MMP1, DUSP10,
LIPA, GMNC, ISX, TMEM190, MTRNR2L6, SLC43A3, DRC10, IDI1, PIEZO2, HNRNPA1P21, NARF, JPT2, ZMYND10, MSL3, ZNF474, PRDM16, PLCXD1, RP11-160C18.2, CBR4, CDC42, KCND3, PTHLH, DUSP16, VWA5A, HMGCS1,
AHRR, DRC7, IGLV7-46, NOAZFP, NTS, TDO2, SERPINF1, SMIM35, ORMDL3, PDCD6IP, TF, RBP1, IGF2, CFAP144, DENND1C, VWA3B, ISG20, VCL, SAT1, LCT, PLCG2, OR51E1, AIFM1, ABCG2, MRM1,
GFY, CREB3L3, OXGR1, MTHFD2, MOSPD1, MVD, TSPAN2, SLC19A3, TTLL6, PFDN6, MAPK15, APOC1, HNF1B, RPGR, MEAK7, ENKUR, ACTN3, SLC14A2, H1-0, UBE2L6, DNAI1, RPL36A, IFITM1, AP2B1, TSPAN1,
CNN2, TXNDC12, ATP2C2, ZNF664, CFAP52, SERINC2, DLST, AC011043.1, COXFA4, IGLV1-44, C7orf57, SLC17A9, CSTF2T, SLC38A1, TMEM135, ACE2, F2, APOA2, KRT8, MTPN, SRPK1, FABP1, GOLGA5, ID3, VWA3A,
ARID3B, OSBPL9, ESPN, COA1, KCNK5, IGF2BP3, KRT20, SLC6A3, CA2, SNRNP48, NSDHL, CALB2, FUT2, GCNT4, L1TD1, PRPS2, HNRNPK, SLC38A3, CHRNB4, MAP3K19, B3GALT1, DQX1, TEKT2, GKN3P, CLXN
